# Salermide

Organism: Homo sapiens
Source: Enrichr library LINCS L1000 Chem Pert Consensus Sigs
Set type: genes differentially expressed after treatment with a drug or compound
Resource: https://maayanlab.cloud/sigcom-lincs/#/Download

Up-regulated or higher (239):
CTTN, VEGFA, NR4A1, SLC38A1, CCNB1IP1, TCEA1, ARPP19, ETS2, DUSP1, INHBA, F12, CALB1, MAFF, PEG10, CCNL1, NAMPT, TNIP1, HMGA1, FADS3, TIMM9, PAWR, CLDN3, CXCL8, INSIG1, CCL20,
NKX2-1, EGR3, LDLR, TNFRSF12A, TREM1, ASNS, HILPDA, KLF3, IFRD1, DUSP5, KLF10, IFT57, TSC22D3, ZNF395, MYC, AREG, ZFAND1, KLF6, KDM3A, HMGN4, GPRC5A, GATA6, TPD52L1, IER2, LARP6,
GDF15, EGR1, CEMIP, FOXO3, KLF4, PTX3, FAM13A, FBN2, PHLDA1, VAT1, MACROD1, DDIT3, MSMO1, ISG20, ARG2, TNNT1, ARHGAP29, RAD23B, GLS, APOBEC3A, BACH1, IGFBP2, FIS1, VEGFC, PIK3IP1,
OSBPL10, CHN2, HK2, PFKFB3, CBS, ANXA3, SAV1, PHGDH, SHTN1, KLHL24, STC1, SIK1, CXCL1, CDKN1C, ENO2, BNIP3, FST, NUPR1, AGTPBP1, BHLHE40, JUN, ADM, IL6, NDRG1, CCNI,
IER3, TRAF4, RRAGD, UPP1, APOLD1, SLC25A36, HACD1, EPHA2, EIF4EBP1, S100A11, STAT6, MME, CHAC1, PNMA2, SULT1C2, ATF4, XBP1, GADD45B, SLC7A5, KLF5, HMGB2, F3, RORA, EREG, AMDHD2,
DUSP6, CXCL3, IL24, CCDC85B, KYAT3, CD55, SLC3A2, JUND, SLC2A1, TNNC1, STK26, MCL1, NFIL3, IL1A, PER1, GADD45A, DHCR7, SLC7A1, WSB1, NFKBIA, CDC25B, ALCAM, FLNB, IGFBP6, CHIC2,
ATF3, GTPBP2, PXDC1, ZNF277, CSGALNACT2, MTHFD2, RAB20, CDC42EP3, PTGS2, ANXA1, TIPARP, PSAT1, G0S2, SGCE, MOCOS, ZFP36L1, TXNIP, RSL24D1, RELB, MET, GAB2, BNIP3L, IFITM3, FOSB, SERPINB2,
IGF2BP3, FOSL2, ZFP36L2, OXSR1, VPS37B, CEBPG, MYBL1, PHLDA2, ANGPTL4, AP2B1, TSPAN8, CLIP4, MNT, IFITM1, SAP30, ITGA3, HBEGF, TAGLN2, KLF2, TRIB3, SERTAD2, STC2, CLIP2, JUNB, ITPR3,
USP3, ZFP36, PPP1R15A, FOS, BTG1, CDKN1B, COXFA4L2, CAPG, PLAAT3, FHL2, ADGRE5, SHMT2, BMP2, FOSL1, SCGB1A1, NRN1, KLF9, AMIGO2, CXCL2, PSPH, RALA, CLDN7, RARA, TGIF1, XPOT,
SLC2A3, PCK2, DDIT4, FXYD5, CTH, PFKP, ARHGEF2, TFF1, FOLR1, RHOB, ASS1, CCNG2, CARHSP1, SMAD3

Down-regulated or lower (250):
TENT5A, EFCAB14, FABP5, SLPI, LYPD3, MTUS1, KAZN, RBP1, GAD1, PODXL, HSPA8, CBR1, TRIAP1, CTSG, SLF2, CCT3, PSMD6, NXF1, MS4A6A, SHQ1, CEMIP2, MCM3, SKP2, PRKAR2B, HSPB8,
MSANTD2, TLE1, HSP90AB1, HSPA1A, CDK2AP1, POLA1, DYNLL1, MRFAP1L1, POLE2, MNDA, TMEM14A, PPP1R10, ACTA2, ZMPSTE24, LMO2, GJA1, IP6K2, NOP56, TGM2, FHOD3, RXYLT1, PDIA3, BHLHE41, ASAH1, SFPQ,
SERPINB4, TCTA, FKBP1B, PIK3R4, AGT, DNAJA3, MEIS1, MRPL18, CGA, CBR3, CTR9, RAI2, PTPRN2, STIP1, ASRGL1, LARS2, TXLNA, ATP5MC3, DTX4, CILP, ABCD3, ZKSCAN1, SLC25A20, MLEC, DEFB1,
SPARCL1, TCP1, TSLIG3A, NUP62, ATP1B1, ACSL5, RAD9A, SMARCA2, FASTKD5, SERPINH1, NDUFAB1, S100A8, GLA, HSPA6, SLC1A3, CETN2, TRIM14, MS4A4A, ALDH18A1, SLCO2B1, ERI2, PDIA4, SMG8, PSMD11, CHST15,
CXCL13, SLC35D1, SAMM50, PLXNC1, C1S, APOL1, ID3, HEY1, PEG3, NAT1, HSPD1, PBX3, HSP90AA1, AHSA1, AKR1C2, DNAJB1, CCL8, CFB, NDRG3, ICMT, PCNA, QPRT, DLK1, CPM, GPX1,
UBE3C, LONP2, PLPP1, ABHD3, CPA3, PPID, DNAJA1, CA2, CD93, LAMP1, DDOST, CLDN10, SORBS1, GNAL, RAE1, PIGG, COL5A1, ADGRA3, VCP, SEC23IP, ZNF512B, ADAM28, CRELD2, PNP, CHGB,
MARCKS, LY6D, CD200, CLU, PON2, DTL, FZD10, WFS1, PARP1, TPSAB1, TPSB2, GUCY1A1, GOLM1, DIO2, UNG, MAOB, DNAJB6, FASTKD1, MUC16, TOMM70, COG7, LYPD1, BLMH, PPP2R1B, GPM6B,
MAGED1, TNFSF10, DHRS11, RRM2, NPTX2, UQCRH, CRK, SLC5A6, CRNKL1, F13A1, COL3A1, MCM10, MGST2, HSPH1, HNRNPM, MEIS2, LEF1, CHERP, GIMAP4, RPA1, A2M, SLC22A5, TTR, S100A7, ATP6V0E2,
TSPAN7, ZNF264, CXCL14, KRT5, ZC3HAV1, TEX2, EIF4A3, MCCC2, MYCBP, STOM, CPE, CDC25A, SLC30A1, SPON1, FGA, BCAP31, CCT2, EPHX1, PPIF, ATP5MC1, YTHDF1, SRGN, HMGB3, SCGB2A1, BAG3,
MFAP1, C3, NMT1, ZNF544, SESN1, NID1, PRDX1, CANT1, SERPINF1, S100A9, AKR1C1, LAMP5, HPGD, COL15A1, POP5, CHORDC1, ID1, PRDX4, FKBP4, ITM2C, MXRA5, NDUFA8, SNRNP25, HSPE1, RET
